CPC006 NCIH1694 6H-parthenolide-10.0
Homo sapiens, Enrichr library LINCS L1000 Chem Pert

Set type: genes differentially expressed after treatment with a drug or compound
Resource: https://clue.io/

Up-regulated or higher (59):
- NFIB (nuclear factor I B)
- CD44 (CD44 molecule (IN blood group))
- FAM149B1 (family with sequence similarity 149 member B1)
- APOBEC3F (apolipoprotein B mRNA editing enzyme catalytic subunit 3F)
- KLHL21 (kelch like family member 21)
- VIPAS39 (VPS33B interacting protein, apical-basolateral polarity regulator, spe-39 homolog)
- ZYX (zyxin)
- ZRSR2 (zinc finger CCCH-type, RNA binding motif and serine/arginine rich 2)
- ADH5 (alcohol dehydrogenase 5 (class III), chi polypeptide)
- ARIH1 (ariadne RBR E3 ubiquitin protein ligase 1)
- CEACAM21 (CEA cell adhesion molecule 21)
- ALDH6A1 (aldehyde dehydrogenase 6 family member A1)
- CIB2 (calcium and integrin binding family member 2)
- AASS (aminoadipate-semialdehyde synthase)
- ZNHIT1 (zinc finger HIT-type containing 1)
- ZPBP (zona pellucida binding protein)
- BMP10 (bone morphogenetic protein 10)
- IGHM (immunoglobulin heavy constant mu)
- DNAH3 (dynein axonemal heavy chain 3)
- ZNF174 (zinc finger protein 174)
- JPT2 (Jupiter microtubule associated homolog 2)
- ZNF586 (zinc finger protein 586)
- DMWD (DM1 locus, WD repeat containing)
- ERG (ETS transcription factor ERG)
- DICER1 (dicer 1, ribonuclease III)
- ZSCAN12 (zinc finger and SCAN domain containing 12)
- TAPBPL (TAP binding protein like)
- PCMT1 (protein-L-isoaspartate (D-aspartate) O-methyltransferase)
- CYP51A1 (cytochrome P450 family 51 subfamily A member 1)
- CLCNKB (chloride voltage-gated channel Kb)
- MELK (maternal embryonic leucine zipper kinase)
- IL13RA1 (interleukin 13 receptor subunit alpha 1)
- CD7 (CD7 molecule)
- CEP104 (centrosomal protein 104)
- CYLD (CYLD lysine 63 deubiquitinase)
- EPOR (erythropoietin receptor)
- REG1CP (regenerating family member 1 gamma, pseudogene)
- PHGDH (phosphoglycerate dehydrogenase)
- ATP5F1D (ATP synthase F1 subunit delta)
- SLC14A2 (solute carrier family 14 member 2)
- ANKRD36BP2 (ankyrin repeat domain 36B pseudogene 2)
- ZSCAN16 (zinc finger and SCAN domain containing 16)
- CCDC59 (coiled-coil domain containing 59)
- FBXL12 (F-box and leucine rich repeat protein 12)
- APBA1 (amyloid beta precursor protein binding family A member 1)
- HSP90B1 (heat shock protein 90 beta family member 1)
- ITGB1 (integrin subunit beta 1)
- ITGA2B (integrin subunit alpha 2b)
- HSPH1 (heat shock protein family H (Hsp110) member 1)
- ALDH3A2 (aldehyde dehydrogenase 3 family member A2)
- ZNF839 (zinc finger protein 839)
- PRCP (prolylcarboxypeptidase)
- ZC3H7B (zinc finger CCCH-type containing 7B)
- ZZEF1 (zinc finger ZZ-type and EF-hand domain containing 1)
- KDM4A (lysine demethylase 4A)
- HNF4G (hepatocyte nuclear factor 4 gamma)
- SLC35A1 (solute carrier family 35 member A1)
- CACTIN (cactin, spliceosome C complex subunit)
- C11orf71 (chromosome 11 open reading frame 71)

Down-regulated or lower (87):
- ATP6V1C1 (ATPase H+ transporting V1 subunit C1)
- APMAP (adipocyte plasma membrane associated protein)
- ANK1 (ankyrin 1)
- HLA-DRA (major histocompatibility complex, class II, DR alpha)
- FAM182B (family with sequence similarity 182 member B)
- COL11A1 (collagen type XI alpha 1 chain)
- ADAM28 (ADAM metallopeptidase domain 28)
- BICD1 (BICD cargo adaptor 1)
- NAV2 (neuron navigator 2)
- FZR1 (fizzy and cell division cycle 20 related 1)
- BRCA2 (BRCA2 DNA repair associated)
- NRF1 (nuclear respiratory factor 1)
- KAZALD1 (Kazal type serine peptidase inhibitor domain 1)
- CRYBB2P1 (crystallin beta B2 pseudogene 1)
- NR3C1 (nuclear receptor subfamily 3 group C member 1)
- AP1M2 (adaptor related protein complex 1 subunit mu 2)
- DPT (dermatopontin)
- IDUA (alpha-L-iduronidase)
- DAPK1 (death associated protein kinase 1)
- INPP4B (inositol polyphosphate-4-phosphatase type II B)
- AFM (afamin)
- COPB2 (coat protein complex I subunit beta 2)
- DCP1A (decapping mRNA 1A)
- ERG28 (ergosterol biosynthesis 28 homolog)
- ADCY9 (adenylate cyclase 9)
- ABCF2 (ATP binding cassette subfamily F member 2)
- VAV3 (vav guanine nucleotide exchange factor 3)
- ASPH (aspartate beta-hydroxylase)
- ABI2 (abl interactor 2)
- CALM1 (calmodulin 1)
- CTSS (cathepsin S)
- ARHGAP25 (Rho GTPase activating protein 25)
- CD81 (CD81 molecule)
- KLF2 (KLF transcription factor 2)
- NALF2 (NALCN channel auxiliary factor 2)
- COPS7B (COP9 signalosome subunit 7B)
- CDK16 (cyclin dependent kinase 16)
- AGPAT1 (1-acylglycerol-3-phosphate O-acyltransferase 1)
- ANKRA2 (ankyrin repeat family A member 2)
- CCDC33 (coiled-coil domain containing 33)
- CYLD (CYLD lysine 63 deubiquitinase)
- ADRA1A (adrenoceptor alpha 1A)
- CDC14B (cell division cycle 14B)
- IFT81 (intraflagellar transport 81)
- CD164 (CD164 molecule)
- PREPL (prolyl endopeptidase like)
- SPAG7 (sperm associated antigen 7)
- BMP3 (bone morphogenetic protein 3)
- ASF1A (anti-silencing function 1A histone chaperone)
- CTTN (cortactin)
- CTNND1 (catenin delta 1)
- MAPK13 (mitogen-activated protein kinase 13)
- TMEM230 (transmembrane protein 230)
- COPS8 (COP9 signalosome subunit 8)
- OXA1L (OXA1L mitochondrial inner membrane insertase)
- APOC4 (apolipoprotein C4)
- NRTN (neurturin)
- CLCN7 (Cl-/H+ antiporter 7)
- NRSN2 (neurensin 2)
- CASKIN2 (CASK interacting protein 2)
- PVRIG (PVR related immunoglobulin domain containing)
- CCL5 (C-C motif chemokine ligand 5)
- CRADD (CARD and death domain containing adaptor protein)
- C6orf47 (chromosome 6 open reading frame 47)
- AKAP13 (A-kinase anchoring protein 13)
- BIRC3 (baculoviral IAP repeat containing 3)
- RLBP1 (retinaldehyde binding protein 1)
- ARHGEF6 (Rac/Cdc42 guanine nucleotide exchange factor 6)
- ARID5B (AT-rich interaction domain 5B)
- BMP1 (bone morphogenetic protein 1)
- PGM1 (phosphoglucomutase 1)
- PTK2 (protein tyrosine kinase 2)
- RXYLT1 (ribitol xylosyltransferase 1)
- ALOX5AP (arachidonate 5-lipoxygenase activating protein)
- ELK1 (ETS transcription factor ELK1)
- DCPS (decapping enzyme, scavenger)
- DBP (D-box binding PAR bZIP transcription factor)
- ENPP1 (ectonucleotide pyrophosphatase/phosphodiesterase 1)
- DLK2 (delta like non-canonical Notch ligand 2)
- CSGALNACT2 (chondroitin sulfate N-acetylgalactosaminyltransferase 2)
- CYP2A7 (cytochrome P450 family 2 subfamily A member 7)
- GDPD5 (glycerophosphodiester phosphodiesterase domain containing 5)
- SKIC2 (SKI2 subunit of superkiller complex)
- CLINT1 (clathrin interactor 1)
- NR3C2 (nuclear receptor subfamily 3 group C member 2)
- CALCRL (calcitonin receptor like receptor)
- ATP2B1 (ATPase plasma membrane Ca2+ transporting 1)
